Organism: Homo sapiens
Source: Harmonizome dataset LINCS L1000 CMAP Signatures of Differentially Expressed Genes for Small Molecules
Set type: small molecule perturbation
Association: gene-small molecule associations by differential expression of gene following small molecule perturbation
Measurement: gene expression by L1000 assay

Increased expression (26):
- 1060P11.3
- ANXA10 (annexin A10)
- CDKN1B (cyclin dependent kinase inhibitor 1B)
- CHI3L1 (chitinase 3 like 1)
- CNPY3 (canopy FGF signaling regulator 3)
- CTSA (cathepsin A)
- CYBRD1 (cytochrome b reductase 1)
- DKK1 (dickkopf Wnt signaling pathway inhibitor 1)
- ECM1 (extracellular matrix protein 1)
- EFHD1 (EF-hand domain family member D1)
- FMO3 (flavin containing dimethylaniline monoxygenase 3)
- GJA1 (gap junction protein alpha 1)
- GPNMB (glycoprotein nmb)
- HOXC6 (homeobox C6)
- ICAM3 (intercellular adhesion molecule 3)
- MYLK (myosin light chain kinase)
- NID1 (nidogen 1)
- NOTCH3 (notch receptor 3)
- PPARG (peroxisome proliferator activated receptor gamma)
- PPP3CA (protein phosphatase 3 catalytic subunit alpha)
- PRAME (PRAME nuclear receptor transcriptional regulator)
- RRAGD (Ras related GTP binding D)
- SNAI2 (snail family transcriptional repressor 2)
- STOM (stomatin)
- THBS2 (thrombospondin 2)
- TWIST1 (twist family bHLH transcription factor 1)

Decreased expression (66):
ADGRG1 AKAP12 ALOX5 AZGP1 BCL2A1 BHLHE41 BIK BIRC3 C1orf116 C3 CCL2 CCL20 CFB CLU CPA3 CX3CL1 CXCL1 CXCL2 CXCL6 CXCL8 DEFB1 DHCR24 GATA2 GDF15 GPX3
HERC6 ICAM1 IGKC IGKV1-5 IL32 IL6 JADE2 KCTD12 LAPTM5 LGR5 LRIG1 LTF LXN LYZ NBL1 NFKBIA NKX3-1 NPDC1 PDZK1IP1 PLA2G2A PLEKHB1 PPL PTPRN2 RARRES1 RELB
SOD2 SOX9 SYNGR2 TM4SF1 TMEM100 TNFAIP2 TNFAIP3 TNFAIP6 TNFSF10 TPSAB1 VAMP8 VCAM1 VDAC1 WWC1 ZFP36L2 ZNF91

Set: BRD-A24396574_celastrol_HA1E_24_h_0.04_um
